Organism: Homo sapiens
Source: Enrichr library L1000 Kinase and GPCR Perturbations
Set type: genes differentially expressed after knockdown, knockout, mutation or overexpression of the named gene
Resource: https://clue.io/

Up-regulated or higher (300):
MTRF1L, CMKLR2, TECPR2, CHPF, DOT1L, MAFK, SPEF1, CSNK1A1, LMNA, PRMT8, MTNR1A, GRIP1, YIPF1, FZD8, ERF, RGS9, MTUS2, CYRIB, GDNF, ZKSCAN1, COPE, DCAKD, TRAFD1, CYTH2, PPP2R5B,
RNF34, NPDC1, FAM106A, ENTREP2, LRP12, IL10, KLHL22, PPP1R10, FUT2, MGAT3, STMN3, MYCN, PHF24, PRDX2, FYN, PODNL1, P2RX2, PMAIP1, KRT35, ZMAT5, KDM5A, NCOR2, BMAL1, FUT5, LPAR4,
BACH1, FRMD4B, ASB4, SEPTIN2, ZNF280A, RELA, GABRA4, SLC12A4, PPP4R2, ABCD2, PHF20, OSBPL2, AGXT, EFNA2, OR2J2, YEATS2, CILK1, CFAP46, MDM2, UBE2N, RASAL2, C6orf62, CACNA1E, PIK3C3, SLC18A3,
NFKBIL1, MAPK8IP3, IRF4, MAP3K20, RNF41, KCNQ4, OSER1, CMKLR1, TBC1D17, MAGEB4, TICAM1, ARFGEF2, MMADHC, DLGAP4, B3GALT2, COL9A1, PRSS23, TTPAL, RAB35, PDGFB, ZFTRAF1, ZKSCAN5, ESS2, TNFRSF13B, LDLR,
PRDM10, RARS2, TNXB, FBXW7, PWP1, ZNF222, CHMP1B, SLC25A21, ZNF143, HCG9, TNNT2, AFG2B, AFF3, PDGFA, KRT8P12, TUSC2, OBSCN, ZBTB7A, ZFAND3, FAT1, RAX, DAPK3, LRAT, HIKESHI, PCDH11Y,
PPCDC, IBA57, SIRT4, ZNF358, PHF20L1, SBF1, CSPP1, MLL4, ZNF79, PPAN, ZNF3, DLX6, ABTB2, HS1BP3, MTERF4, GPR6, B3GALT4, AFDN, LILRB5, HEXA-AS1, BTNL2, ZBTB7C, OTULINL, KLF17P1, H3-4,
ZNF668, PGAM1, LRRC42, ZNF576, PARD6A, SYNJ2, VPS37B, MTF1, CEP250, SEC14L3, PQBP1, CSN3, BEST1, RASA1, ZXDB, SLC25A23, PKNOX1, MAP3K11, DRD3, RNF25, MGAT5, NFATC1, PTPN12, HRC, NOL10,
ZNF696, MOG, KRT19P2, PPARD, KCNIP2, STX2, GADD45A, PRMT2IP, ZFYVE9, PNN, TUB, MAST2, MAPK11, VPS13B, DHRS7, INSL6, NDST1, ZNF770, ZNF175, GOLGB1, FBXW10B, TNFRSF10D, MAST1, HSF1, ACSBG1,
CHRNE, BRD4, LDAH, CIRSR, DUSP21, PTPRN2, C5AR2, B9D2, ZNF205-AS1, OGFR, MAX, RB1CC1, HS3ST3B1, LTC4S, NEURL1, HOXA4, SDK2, RRP8, PGF, CCT8L2, GPR68, APOBEC3F, ZNF24, NLGN3, SAT1,
KPNA5, EIF2S1, CADPS, JHY, RAI1, LOC79999, BRSK2, RNF2, PTH, CTIF, HLX, FCGR1A, PRG4, TRAP1, ASMT, NOTCH1, CCDC40, KLHL1, LIN37, CYP2R1, HMGCR, PECR, SIGLEC8, DST, METTL5,
BAIAP2, BRAP, PRDM12, USP15, DNAJC4, LINC02249, DPYSL4, HES2, MTRF1, PIDD1, ZC2HC1C, GNAT1, KPNA1, SHOX, GPR45, PSG11, ARAP2, RAPSN, CPA1, DUSP8, R3HCC1L, GNRH1, HERC4, FOXL1, MOCS3,
ZNF675, ZNF7, BLZF1, WBP1L, CAPN11, MAPK4, IBSP, CHD7, CLTCL1, XDH, SNAP23, VPS37C, FLJ13224, LRP1B, BCL2L10, PRO2964, ACBD4, RIOK3, BNIP3, MYO7A, TANK, AFF2, KCNJ4, NIPAL3, HCG4

Down-regulated or lower (300):
EPHA5 ATF7 HSD17B4 MYO19 GLE1 DHX58 SLC24A1 TPSG1 TACSTD2 RASSF8 TFAP4 NECAB3 HFE DELEC1 MTG1 SIRT5 IGHV5-78 HNRNPA3P1 PSG1 SARDH MTOR SYT11 ZNF484 ARSB CTAGE1
PMF1 N4BP2L1 CSRP1 NSUN7 TMEM209 GUCY2F TRMT2B TBC1D13 CHRD RNF17 PYHIN1 CLCN1 TUBD1 CFL1 ARR3 PSG9 CAD NCAPH2 PIAS2 ZZEF1 TBC1D10B SLC9A5 DUS2 CTPS2 TFDP3
PRICKLE3 EYA3 MAP3K19 TPT1 RPLP1 POLR3B ADAM5 PAPPA2 PIMREG CDK10 RPP30 NPAS3 NTNG1 RPL18 GGA2 EIF5 ARNT ATXN7L1 PDHX SEC63 AIFM1 PRY FRAS1 MXD3 SLC5A4
AGTR2 SARS2 CNTLN TAS2R4 USP39 FMO6P MT1X PPP2R3C WWOX HROB SKP1 ELK4 CCHCR1 ACKR5 TIMM8A ATP6V1H CHAF1A TSR3 ZNF236 OR5I1 GPR31 CDKL5 AMELY CLOCK RPL19
SMIM2 TAAR3P SETD4 IGHG1 WDHD1 KRTAP5-9 PKMYT1 MBD3 RFC1 LINC00474 CLDN9 HDGF ERCC6L SPHK2 PSME2 SMYD5 HRH4 CHEK2 B4GALT7 ECHDC3 MSH4 YY2 KIR2DS5 MTMR8 IQSEC2
ZNF362 GPR107 PRO2012 DOLPP1 GFM1 AKIRIN2-AS1 SPACA1 APTX PRMT2 GABRA6 ANAPC1 GPR21 TAFAZZIN WDR59 LIM2 SNRPD3 POU3F3 BEAN1 PHF2 RRH PHLPP2 UGGT1 SLC5A2 BRF1 KRTAP4-7
GPATCH4 HACL2 IPO9 MS4A5 SGPL1 SH2B1 PRKN NTN3 CLCC1 OR10C1 HSBP1 PIGO ANO10 HCFC1 GSK3A KRT85 CLN6 LUZP4 KRT33B CYLC1 CASR NUDT7 ASIC2 HJURP POLD1
DHPS SCTR TRMO PRL MYO3A DIAPH3 F2RL3 ETV4 PAGR1 DRD2 TAPT1 GLRA1 CNNM3 BLVRA MTMR10 VPS13A SLC25A30 HCG4B LINC00574 DNPEP GCDH KRT38 FANCC SLC37A4 NAGLU
LOC100506469 ADAM20 RSPH14 COMMD9 THSD4 PRPF18 HRAS GRM6 RPA1 PDCL TRIM14 MUC8 MAGEC2 CDK16 LHX5 PRKACG CACNG1 TRIM48 TAF5 MED27 RPL28 CHRNB3 ANAPC15 LYPLA2P1 CABYR
BABAM2 LOC729799 CCL27 HTR6 COPS7B GAPVD1 PHC3 TAF1C SNTB2 RPA2 ATP6V0B TAAR2 PSMB4 SRBD1 LMO1 SPG21 ANKRD26 GUCA1B IFNA5 DIAPH2-AS1 FAM182B OPRM1 FOXN3-AS2 RPS14 B3GNT4
POLA1 GCGR MTHFSD RAD51 B3GAT3 SLC8A2 PAX8 PKDREJ COX10 MED14 GOSR2 NR6A1 AUNIP FAM66D LOC100131298 IFNA10 FLJ11710 RMND5B TCL6 GNAS SHPK EXOSC2 C1orf159 B3GALT5 HOXD9
ZNF507 SLC12A3 PDZD7 OR7C2 MAS1 GRTP1 CFH SORBS3 ZP2 UNC45A HAND2-AS1 FAM90A1 TRPM3 TIMELESS RPL32 EEF1G RPL30 KSR1 SDHB ABCD4 RPL7 TIMM23 ERMAP ETAA1 CD207

Gene list: AXL knockdown 96h A375
